# Cortex RNA M4 Module (Yellow) PMID26900923

Organism: Homo sapiens
Source: Enrichr library HDSigDB Human 2021
Set type: gene signatures collected for Huntington's disease research
Resource: https://www.hdinhd.org/

Genes (317):
KCNJ2, TMEM47, TRIM37, MAS1, ARPP21, HAPLN4, GRM3, SIPA1L1, DCDC2C, DLGAP1, AP1G2, STK32C, HJV, ACVR1C, YIPF1, PPFIA2, NOL4, IPCEF1, RBFOX1, ABCD2, RBPJ, MEDAG, ENC1, DGAT2L6, UBASH3B,
COL20A1, PIP5K1B, NSDHL, SYTL1, GCNT4, CRHBP, AGMAT, TMOD1, CHEK1, SDF4, VTCN1, IDO2, TSNAX, STBD1, ZNF532, DGKB, NRXN1, ACOX1, RASGRP1, ARG2, ABR, B4GALNT3, FZD10-AS1, ARF3, ADAMTS13,
CAMK2N1, CABLES2, DIRAS2, MED8, TBC1D30, MSLNL, LRRC32, TBR1, DAB1, GABRD, CNGA2, BRK1, VTI1A, RAB6B, PAK1, TSPYL5, IFT56, TNNC1, RASSF3, SLA2, ITPA, MIPEP, SLC16A6, TAFA1, OGA,
BMPER, TPPP, PCSK2, PAK5, EMC3, AMIGO1, CACNG3, C2CD4C, SNAP25, PTPN3, MDFIC2, PPME1, P2RX3, ADAM23, HTT, NUPR1, GALNT14, TSPAN5, HRC, TCAP, XK, AP1S1, CA10, ODF4, SLC4A11,
DUSP18, MYBPC3, ITPRID1, SHROOM2, MAPK12, ARHGEF39, ARPP19, SBNO1, GPR137C, RGS4, ENTPD4, SPARCL1, PDE8B, ZDHHC6, CAP2, SUN1, FAM81A, AHCYL1, DRC3, MAP6D1, EXT1, MAP3K5, PTK2, ABLIM1, DHCR7,
HECW2, LYNX1-SLURP2, JSRP1, TAB3, SYT12, LY6D, SIRPA, SCRN3, GOLM2, RRAGD, R3HDM1, KCNQ5, PKNOX2, NAPB, KCNS2, GAS2L2, PPP4R4, PARVA, LYNX1, CHN1, RHOQ, GPR153, SMIM35, ADGRG3, TTL,
GRIA3, DCBLD2, OLFM1, SIAE, SLC23A3, PDE8A, ATP2A2, TRPC6, CHST4, HABP4, NEFM, ADAM33, ADCY2, LRRFIP2, NXF2, EPB41L5, BATF3, DDIT4L, SMIM7, NLK, NGEF, PCSK9, KIAA0513, PLK5, NXF2B,
SPCS3, TSPAN7, OR4D1, WFS1, RASGEF1C, PAMR1, POLN, ACTN1, PPP3CA, RASGRF2, CHRNB3, SIRPG, CHRM3, PLPP6, MAPK10, CABYR, VSIG2, GSG1L, ITGAV, PRKG2, NBL1, ACSS2, SEPTIN3, CCDC3, ATG14,
ATP1A1, CFAP92, ZBTB1, MATN2, ATP2B2, TTLL11, SORCS3, KCNA1, ARHGAP42, SEBOX, CD6, PDE5A, CAMKK2, WWP1, PDZRN3, FDFT1, CACNA2D3, ACAD11, HEY1, CHGB, SLC39A10, KALRN, MICOS10-NBL1, HELLS, ARHGAP10,
DIP2B, MYH7, COCH, UGGT1, GGA2, TLCD4, ADGRG6, SCUBE1, ENOX1, PRKCA, RFC5, CINP, POFUT4, MYLK3, BNIP5, ALDH1L2, PPM1E, DCLK1, NEU2, PLCB1, NRN1, SLC17A9, ATF6, CCNG1, PRMT8,
SEPTIN11, GUCY2GP, CTXND1, RFLNB, SIRPB1, REPS2, CDK19, SEPTIN5, SORBS2, FPGT, FUT8, BRWD1, LIN7A, PRKCB, SBK3, ATXN1, GLT8D2, DMTF1, OTOF, POU2F2, SMARCD1, SLC28A1, TMEM97, RGL1, TSPAN11,
LYZL4, SLCO2A1, RCAN2, RPS6KA2, GOLT1A, TPM1, MOCOS, PRKAR1B, ARR3, GFRA2, BAALC, SEC63, PHTF1, TOM1L1, CLCN1, SORT1, VIP, PRADC1, KIF23, KCNV1, CALM1, VAMP1, SLC30A2, LARGE1, CPNE9,
WNT9A, UXS1, LAMP5, NRXN3, RAD1, INHBA, PPM1H, MYL4, CLDN12, MEGF11, CDK5R1, DUSP13B, ZFR, TYW2, GLRX2, SELENOI, GNAO1

Study: PMID:26900923
